Organism: Homo sapiens
Source: Harmonizome dataset LINCS L1000 CMAP Signatures of Differentially Expressed Genes for Small Molecules
Set type: small molecule perturbation
Association: gene-small molecule associations by differential expression of gene following small molecule perturbation
Measurement: gene expression by L1000 assay

Increased expression (29):
ADAMDEC1 ALDH1A1 AMD1 ANKHD1 ATP6V1D CD2 CD24 CTSH CXCL13 CYB561 DNAJA3 ENPP2 EZR GLS GRWD1 IGF2BP3 IGHM LTF LYZ MMP9 MS4A1 NKX3-1 NUP98 PTGDS RIPK4
S100A7 TMPRSS2 TNFSF10 TSC22D2

Decreased expression (27):
ADD3, ANKRD10, ARMCX2, BHLHE41, BRCA1, CASP6, DHRS2, FHL1, GATM, GOLGA8H, GSDMB, IFI16, KRAS, MYB, NMT1, PBX1, PPARG, PXDN, RXYLT1, SLC24A3, SLC2A10, SPINK1, SULF1, TCFL5, TFPI2,
TPBG, VCAN

Set: BRD-K06436323_3-ethyl-6-{4-[3-(trifluoromethyl)phenyl]piperazin-1-yl}pyrimidine-2,4(1H,3H)-dione_HT29_6.0_h_10.0_um
